Organism: Homo sapiens
Source: Harmonizome dataset CMAP Signatures of Differentially Expressed Genes for Small Molecules
Set type: small molecule perturbation
Association: gene-small molecule associations by differential expression of gene following small molecule perturbation
Measurement: gene expression by microarray

Increased expression (99):
- ABCF2 (ATP binding cassette subfamily F member 2)
- ACTA2 (actin alpha 2, smooth muscle)
- ADM (adrenomedullin)
- ADPRM (ADP-ribose/CDP-alcohol diphosphatase, manganese dependent)
- ANKRA2 (ankyrin repeat family A member 2)
- AOC3 (amine oxidase copper containing 3)
- ATF3 (activating transcription factor 3)
- ATG12 (autophagy related 12)
- BLNK (B cell linker)
- BTG2 (BTG anti-proliferation factor 2)
- C11orf68 (chromosome 11 open reading frame 68)
- CCN1 (cellular communication network factor 1)
- CD83 (CD83 molecule)
- CDKL3 (cyclin dependent kinase like 3)
- CDKN1A (cyclin dependent kinase inhibitor 1A)
- CEL (carboxyl ester lipase)
- CFHR4 (complement factor H related 4)
- CSF1R (colony stimulating factor 1 receptor)
- DDIT4 (DNA damage inducible transcript 4)
- DIS3 (DIS3 exosome endoribonuclease and 3'-5' exoribonuclease)
- ECM1 (extracellular matrix protein 1)
- ERCC4 (ERCC excision repair 4, endonuclease catalytic subunit)
- ETS2 (ETS proto-oncogene 2, transcription factor)
- FBXL8 (F-box and leucine rich repeat protein 8)
- FOSL1 (FOS like 1, AP-1 transcription factor subunit)
- FSCN1 (fascin actin-bundling protein 1)
- GABBR2 (gamma-aminobutyric acid type B receptor subunit 2)
- GADD45A (growth arrest and DNA damage inducible alpha)
- GAMT (guanidinoacetate N-methyltransferase)
- GM2A (ganglioside GM2 activator)
- GPR137 (G protein-coupled receptor 137)
- GPR87 (G protein-coupled receptor 87)
- GRIN2C (glutamate ionotropic receptor NMDA type subunit 2C)
- H3C2 (H3 clustered histone 2)
- HBEGF (heparin binding EGF like growth factor)
- HIC2 (HIC ZBTB transcriptional repressor 2)
- HPX (hemopexin)
- ID3 (inhibitor of DNA binding 3)
- IFT27 (intraflagellar transport 27)
- JAG1 (jagged canonical Notch ligand 1)
- JUN (Jun proto-oncogene, AP-1 transcription factor subunit)
- KCNG1 (potassium voltage-gated channel modifier subfamily G member 1)
- KCNS1 (potassium voltage-gated channel modifier subfamily S member 1)
- LEFTY1 (left-right determination factor 1)
- LIF (LIF interleukin 6 family cytokine)
- LOC157562
- LSS (lanosterol synthase)
- MAFB (MAF bZIP transcription factor B)
- MDM2 (MDM2 proto-oncogene)
- MR1 (major histocompatibility complex, class I-related)
- MTNAP1 (mitochondrial nucleoid associated protein 1)
- MXD4 (MAX dimerization protein 4)
- NFYA (nuclear transcription factor Y subunit alpha)
- NGDN (neuroguidin)
- NHLH2 (nescient helix-loop-helix 2)
- NUP88 (nucleoporin 88)
- NUPR1 (nuclear protein 1, transcriptional regulator)
- NYNRIN (NYN domain and retroviral integrase containing)
- OVGP1 (oviductal glycoprotein 1)
- P2RY11 (purinergic receptor P2Y11)
- PABPN1 (poly(A) binding protein nuclear 1)
- PARD6B (par-6 family cell polarity regulator beta)
- PDE4A (phosphodiesterase 4A)
- PFKFB2 (6-phosphofructo-2-kinase/fructose-2,6-biphosphatase 2)
- PGF (placental growth factor)
- PIDD1 (p53-induced death domain protein 1)
- PLAU (plasminogen activator, urokinase)
- PLEKHF1 (pleckstrin homology and FYVE domain containing 1)
- PLEKHO2 (pleckstrin homology domain containing O2)
- PLK3 (polo like kinase 3)
- PMAIP1 (phorbol-12-myristate-13-acetate-induced protein 1)
- PSMD11 (proteasome 26S subunit, non-ATPase 11)
- PYGM (glycogen phosphorylase, muscle associated)
- RETSAT (retinol saturase)
- RFPL3S (RFPL3 antisense)
- RNF6 (ring finger protein 6)
- RSL1D1 (ribosomal L1 domain containing 1)
- RTCA (RNA 3'-terminal phosphate cyclase)
- SAT1 (spermidine/spermine N1-acetyltransferase 1)
- SCAND2P (SCAN domain containing 2 pseudogene)
- SERPINB5 (serpin family B member 5)
- SERPINF1 (serpin family F member 1)
- SESN1 (sestrin 1)
- SFN (stratifin)
- SIRT4 (sirtuin 4)
- SLC30A1 (solute carrier family 30 member 1)
- SLC52A1 (solute carrier family 52 member 1)
- SOCS1 (suppressor of cytokine signaling 1)
- TBL2 (transducin beta like 2)
- TESMIN (testis expressed metallothionein like protein)
- TMEM183A (transmembrane protein 183A)
- UCN (urocortin)
- UTP25 (UTP25 small subunit processome component)
- VPREB3 (V-set pre-B cell surrogate light chain 3)
- ZDHHC11 (zDHHC palmitoyltransferase 11)
- ZNF250 (zinc finger protein 250)
- ZNF750 (zinc finger protein 750)
- ZNF778 (zinc finger protein 778)
- ZNF862 (zinc finger protein 862)

Decreased expression (99):
ACAP2, ACVR1, ADGRL2, AGO2, ANKRD11, ANKRD28, ANKS1A, ARHGAP11A, ARHGAP12, ARID5B, BMPR1A, BRINP3, BUB1B, CDK5RAP2, CENPE, CLASP1, DAAM1, DDX10, DENND1B, DIPK1A, DTL, EFNA4, EHBP1, ERBIN, EYA2,
FUT8, GHR, GLCE, GRHL2, GSK3B, GTF2IRD1, HIVEP1, HJURP, HMBOX1, INSIG2, JARID2, JMJD1C, KIF11, KIF14, KIF16B, KIF18A, KIF1B, KIF20B, KIZ, KRABD4, LGR4, MAP4K3, MAST4, MCM9, MEIS1,
MNAT1, MRTFB, NCAPH, NDC80, NIPBL, NLK, NRIP1, PDZRN3, PGCKA1, PHF21A, PLEKHA5, PLEKHA6, POLR3B, PPM1H, PPP1R12A, PRR15L, PTPRK, RAPGEF6, RASA1, RBM47, RCOR1, REV3L, RNF121, RPS6KC1, SFMBT1,
SHROOM2, ST3GAL1, STARD13, SYT1, TANC2, TASP1, TIAM1, TNS3, TPTE, TRAF5, TRMT11, TRPS1, TTK, TULP4, TYW1, USP6NL, UVRAG, WDR26, WDR44, WDR7, WDR70, WWP1, ZHX2, ZNF165

Set: irinotecan-7530
